Set: BRD-K69840642_HDAC6 inhibitor ISOX_SW948_6.0_h_10.0_um
Species: Homo sapiens
Database: Harmonizome dataset LINCS L1000 CMAP Signatures of Differentially Expressed Genes for Small Molecules
Set type: small molecule perturbation
Association: gene-small molecule associations by differential expression of gene following small molecule perturbation
Measurement: gene expression by L1000 assay

Increased expression (93):
- STXBP1 (syntaxin binding protein 1)
- IGFBP5 (insulin like growth factor binding protein 5)
- PCK1 (phosphoenolpyruvate carboxykinase 1)
- PRKAR2B (protein kinase cAMP-dependent type II regulatory subunit beta)
- MXI1 (MAX interactor 1, dimerization protein)
- SCPEP1 (serine carboxypeptidase 1)
- YPEL5 (yippee like 5)
- STC1 (stanniocalcin 1)
- L1CAM (L1 cell adhesion molecule)
- PRAF2 (PRA1 domain family member 2)
- TCFL5 (transcription factor like 5)
- EFEMP1 (EGF-like fibulin extracellular matrix protein 1)
- SLC26A2 (solute carrier family 26 member 2)
- OAT (ornithine aminotransferase)
- RIMS3 (regulating synaptic membrane exocytosis 3)
- SGPP1 (sphingosine-1-phosphate phosphatase 1)
- MLF1 (myeloid leukemia factor 1)
- CXCL9 (C-X-C motif chemokine ligand 9)
- SRPX (sushi repeat containing protein X-linked)
- MAOB (monoamine oxidase B)
- 1060P11.3
- CCDC92 (coiled-coil domain containing 92)
- SLC25A4 (solute carrier family 25 member 4)
- SGK1 (serum/glucocorticoid regulated kinase 1)
- HLTF (helicase like transcription factor)
- ENAH (ENAH actin regulator)
- TAX1BP1 (Tax1 binding protein 1)
- PDE8B (phosphodiesterase 8B)
- ACOT7 (acyl-CoA thioesterase 7)
- SMYD3 (SET and MYND domain containing 3)
- KCNMA1 (potassium calcium-activated channel subfamily M alpha 1)
- ALDOB (aldolase, fructose-bisphosphate B)
- TUBB2A (tubulin beta 2A class IIa)
- VIM (vimentin)
- ALB (albumin)
- HGF (hepatocyte growth factor)
- CITED2 (Cbp/p300 interacting transactivator with ED-rich tail 2)
- COL6A3 (collagen type VI alpha 3 chain)
- SLC1A1 (solute carrier family 1 member 1)
- AAMDC (adipogenesis associated Mth938 domain containing)
- MT1X (metallothionein 1X)
- DCN (decorin)
- RGS2 (regulator of G protein signaling 2)
- GSTM3 (glutathione S-transferase mu 3)
- PHYH (phytanoyl-CoA 2-hydroxylase)
- THBS2 (thrombospondin 2)
- PLA2G15 (phospholipase A2 group XV)
- CAP1 (cyclase associated actin cytoskeleton regulatory protein 1)
- PLAU (plasminogen activator, urokinase)
- ENPP1 (ectonucleotide pyrophosphatase/phosphodiesterase 1)
- DNAJC6 (DnaJ heat shock protein family (Hsp40) member C6)
- C14orf132 (chromosome 14 open reading frame 132)
- NBPF10 (NBPF member 10)
- IDI1 (isopentenyl-diphosphate delta isomerase 1)
- MMP9 (matrix metallopeptidase 9)
- TKTL1 (transketolase like 1)
- FOSB (FosB proto-oncogene, AP-1 transcription factor subunit)
- TUBA1A (tubulin alpha 1a)
- MAP1A (microtubule associated protein 1A)
- TSPAN7 (tetraspanin 7)
- PCSK1N (proprotein convertase subtilisin/kexin type 1 inhibitor)
- SULF1 (sulfatase 1)
- BNIP3L (BCL2 interacting protein 3 like)
- HSPA2 (heat shock protein family A (Hsp70) member 2)
- OLFM1 (olfactomedin 1)
- VWA5A (von Willebrand factor A domain containing 5A)
- ADD3 (adducin 3)
- SLC14A1 (solute carrier family 14 member 1 (Kidd blood group))
- TRAK2 (trafficking kinesin protein 2)
- EGR1 (early growth response 1)
- CTSK (cathepsin K)
- PTGER4 (prostaglandin E receptor 4)
- TIMM22 (translocase of inner mitochondrial membrane 22)
- RGS10 (regulator of G protein signaling 10)
- GPNMB (glycoprotein nmb)
- PDGFRA (platelet derived growth factor receptor alpha)
- CCNG2 (cyclin G2)
- SRD5A1 (steroid 5 alpha-reductase 1)
- IER3 (immediate early response 3)
- RNASE6 (ribonuclease A family member 6)
- ZBTB16 (zinc finger and BTB domain containing 16)
- CYFIP2 (cytoplasmic FMR1 interacting protein 2)
- CHI3L1 (chitinase 3 like 1)
- FAM107A (family with sequence similarity 107 member A)
- GLRX (glutaredoxin)
- CALM1 (calmodulin 1)
- ALDOC (aldolase, fructose-bisphosphate C)
- NOSIP (nitric oxide synthase interacting protein)
- MICB (MHC class I polypeptide-related sequence B)
- RAP1GAP (RAP1 GTPase activating protein)
- ITM2A (integral membrane protein 2A)
- PPP1R16B (protein phosphatase 1 regulatory subunit 16B)
- ARL3 (ARF like GTPase 3)

Decreased expression (88):
ADGRE5, AKR1B10, ALDH1A1, ALDH3A1, ANP32B, BAZ1A, BMP4, CCL2, CCNB2, CCND2, CDC25A, CDKN1B, CEACAM5, CIAPIN1, CSK, CXCL1, CXCL2, CXCL3, CXCL8, DSG2, DUSP4, ECPAS, EGFR, ETS2, FHL2,
FKBP11, FOSL1, FOXM1, GABPB1, GANAB, GPX1, GPX2, HMGA2, HOXA10, IL1RN, ITGA6, KANK1, KCNK1, KEAP1, KLF5, LCN2, LMNB1, MANSC1, MARCKS, MDK, MEPCE, MET, MGST2, MYC, MYO5C,
NMI, NRIP1, NSMAF, OGFOD3, PHLDA1, PLBD1, PLK1, PON2, PPIF, PROM1, PUF60, SERPINA1, SERPINB5, SFN, SINHCAF, SLC35F2, SLC7A11, SLPI, SORBS3, SPATS2L, SPR, SUV39H1, SYPL1, TACSTD2, TCIM,
TEAD4, TIMM13, TLCD3A, TLK1, TNFAIP2, TRAK1, TRIM14, TRIM16, TRIM29, TSPAN8, WDR82, ZBED1, ZFP36L2
